# CPC004 HCC515 24H-pipamperone-10.0

Organism: Homo sapiens
Source: Enrichr library LINCS L1000 Chem Pert
Set type: genes differentially expressed after treatment with a drug or compound
Resource: https://clue.io/

Up-regulated or higher (116):
- CPD (carboxypeptidase D)
- ZWINT (ZW10 interacting kinetochore protein)
- POLR2I (RNA polymerase II subunit I)
- LSM14A (LSM14A mRNA processing body assembly factor)
- TAF1A (TATA-box binding protein associated factor, RNA polymerase I subunit A)
- PPP1R7 (protein phosphatase 1 regulatory subunit 7)
- AFF1 (ALF transcription elongation factor 1)
- NRXN2 (neurexin 2)
- NFYA (nuclear transcription factor Y subunit alpha)
- DAPK1 (death associated protein kinase 1)
- TALDO1 (transaldolase 1)
- MAP2K2 (mitogen-activated protein kinase kinase 2)
- PNP (purine nucleoside phosphorylase)
- POU4F2 (POU class 4 homeobox 2)
- BRD3OS (BRD3 opposite strand)
- ATP6V0A1 (ATPase H+ transporting V0 subunit a1)
- HNRNPH2 (heterogeneous nuclear ribonucleoprotein H2)
- TADA3 (transcriptional adaptor 3)
- FAM234B (family with sequence similarity 234 member B)
- TAPBPL (TAP binding protein like)
- OR10J1 (olfactory receptor family 10 subfamily J member 1)
- HLA-DRA (major histocompatibility complex, class II, DR alpha)
- CREB1 (cAMP responsive element binding protein 1)
- DLD (dihydrolipoamide dehydrogenase)
- NRF1 (nuclear respiratory factor 1)
- MAPK1IP1L (mitogen-activated protein kinase 1 interacting protein 1 like)
- TGFB3 (transforming growth factor beta 3)
- ZNF492 (zinc finger protein 492)
- PRPF18 (pre-mRNA processing factor 18)
- ITGA4 (integrin subunit alpha 4)
- BTF3P11 (basic transcription factor 3 pseudogene 11)
- PGAM1 (phosphoglycerate mutase 1)
- IFI44L (interferon induced protein 44 like)
- IGFALS (insulin like growth factor binding protein acid labile subunit)
- PPP1R14B (protein phosphatase 1 regulatory inhibitor subunit 14B)
- HUNK (hormonally up-regulated Neu-associated kinase)
- ITGB1BP1 (integrin subunit beta 1 binding protein 1)
- PLCE1 (phospholipase C epsilon 1)
- ADGRG1 (adhesion G protein-coupled receptor G1)
- IL12A (interleukin 12A)
- USP15 (ubiquitin specific peptidase 15)
- ABHD6 (abhydrolase domain containing 6, acylglycerol lipase)
- GRIK1 (glutamate ionotropic receptor kainate type subunit 1)
- PIN1P1 (peptidylprolyl cis/trans isomerase, NIMA-interacting 1 pseudogene 1)
- TXNRD1 (thioredoxin reductase 1)
- ITPR1 (inositol 1,4,5-trisphosphate receptor type 1)
- TMEM132A (transmembrane protein 132A)
- EI24 (EI24 autophagy associated transmembrane protein)
- PEBP1 (phosphatidylethanolamine binding protein 1)
- DNMT1 (DNA methyltransferase 1)
- OR2J3 (olfactory receptor family 2 subfamily J member 3)
- ITGA2 (integrin subunit alpha 2)
- PCBD1 (pterin-4 alpha-carbinolamine dehydratase 1)
- CAPN10 (calpain 10)
- ORC1 (origin recognition complex subunit 1)
- CCDC30 (coiled-coil domain containing 30)
- SNX11 (sorting nexin 11)
- KLHL9 (kelch like family member 9)
- P2RY13 (purinergic receptor P2Y13)
- HAVCR1 (hepatitis A virus cellular receptor 1)
- DTNA (dystrobrevin alpha)
- TCTN1 (tectonic family member 1)
- HTR5A (5-hydroxytryptamine receptor 5A)
- DYSF (dysferlin)
- APMAP (adipocyte plasma membrane associated protein)
- INF2 (inverted formin 2)
- CCND2 (cyclin D2)
- NPR1 (natriuretic peptide receptor 1)
- CRK (CRK proto-oncogene, adaptor protein)
- INTS9 (integrator complex subunit 9)
- ENTREP3 (endosomal transmembrane epsin interactor 3)
- CDC14B (cell division cycle 14B)
- NCR1 (natural cytotoxicity triggering receptor 1)
- STUM (stum, mechanosensory transduction mediator homolog)
- RANBP9 (RAN binding protein 9)
- SRCAP (Snf2 related CREBBP activator protein)
- C1QA (complement C1q A chain)
- MYCBP2 (MYC binding protein 2)
- NSDHL (NAD(P) dependent 3-beta-hydroxysteroid dehydrogenase NSDHL)
- NRTN (neurturin)
- IPO7 (importin 7)
- ENPP1 (ectonucleotide pyrophosphatase/phosphodiesterase 1)
- GNAI1 (G protein subunit alpha i1)
- MAN2B1 (mannosidase alpha class 2B member 1)
- IFNA2 (interferon alpha 2)
- SOS2 (SOS Ras/Rho guanine nucleotide exchange factor 2)
- AMELY (amelogenin Y-linked)
- CPSF4 (cleavage and polyadenylation specific factor 4)
- YME1L1 (YME1 like 1 ATPase)
- GABPB1 (GA binding protein transcription factor subunit beta 1)
- BCL7C (BAF chromatin remodeling complex subunit BCL7C)
- NPR2 (natriuretic peptide receptor 2)
- MARS1 (methionyl-tRNA synthetase 1)
- ATP2B3 (ATPase plasma membrane Ca2+ transporting 3)
- UBR7 (ubiquitin protein ligase E3 component n-recognin 7)
- DBI (diazepam binding inhibitor, acyl-CoA binding protein)
- CCKAR (cholecystokinin A receptor)
- IDUA (alpha-L-iduronidase)
- AOX1 (aldehyde oxidase 1)
- VHL (von Hippel-Lindau tumor suppressor)
- RB1 (RB transcriptional corepressor 1)
- OSM (oncostatin M)
- C2CD5 (C2 calcium dependent domain containing 5)
- PTPRC (protein tyrosine phosphatase receptor type C)
- DECR2 (2,4-dienoyl-CoA reductase 2)
- KIAA0753 (KIAA0753)
- IL6ST (interleukin 6 cytokine family signal transducer)
- TANC2 (tetratricopeptide repeat, ankyrin repeat and coiled-coil containing 2)
- MOG (myelin oligodendrocyte glycoprotein)
- ARSD (arylsulfatase D)
- FCHO1 (FCH and mu domain containing endocytic adaptor 1)
- OGT (O-linked N-acetylglucosamine (GlcNAc) transferase)
- ABCA4 (ATP binding cassette subfamily A member 4)
- TMEM161A (transmembrane protein 161A)
- TBC1D1 (TBC1 domain family member 1)
- NPRL3 (NPR3 like, GATOR1 complex subunit)

Down-regulated or lower (54):
COBLL1, BABAM2, MTNAP1, TNFRSF4, EHD2, GHITM, ATF7IP, PPP1R17, PSMB1, RAB27A, ARFRP1, ARHGAP33, ZNF83, BTBD3, ZNF821, AP1M2, EXO5, ASIC3, HCN2, YJU2, CEP83, CENPM, AURKA, TMEM267, ZNF862,
GATA3, HEG1, DPYD, ADH7, GOLGB1, RFNG, ATP6V1E1, CA14, GPATCH8, DKK3, ABCC3, ACSBG1, F7, ASGR2, ATXN2L, CCDC81, APOC4, DRD1, ARL2BP, ETV6, EVX1, ZNF91, PPIG, IGFBP2, DOP1A,
GATD3, CREBBP, GGA1, AIMP2
